Organism: Homo sapiens
Source: Enrichr library Sciplex Drug Perturbation Signatures 2025
Set type: genes differentially expressed after treatment with a drug or compound
Resource: https://jaspar.elixir.no/

Up-regulated or higher (498):
ABCC1, ABCC5, ABHD18, ABHD5, ABL2, ACER3, ACIN1, ACSL3, ACSM3, ACTN4, ACVR1, ACYP2, ADCY10, ADGRE5, ADNP, AFDN, AFG2A, AGAP3, AGPAT4, AGPAT5, AGPS, AHCYL1, AHCYL2, AIMP1, AK1,
ALPK1, ANAPC5, ANK3, ANKRD17, ANO10, ANP32B, AP2M1, ARFGEF2, ARHGAP15, ARHGAP24, ARID2, ARIH1, ASAP1, ATAD2, ATL2, ATP13A3, ATP1B3, ATP6V1D, ATRN, ATXN7, AXDND1, BAZ1A, BCAS3, BICD1, BLTP2,
BPTF, BROX, BRWD1, BSG, BUB1, C2CD3, CA8, CALN1, CALU, CAMK2G, CAMSAP1, CANX, CAPN7, CCDC14, CCNY, CD47, CD63, CDC45, CDK8, CENPK, CENPL, CENPP, CEP350, CFH, CHAF1A,
CHFR, CHLSN, CHML, CHST11, CLASP2, CLNS1A, CLOCK, CMC2, CMC4, CNKSR3, CNNM2, CNOT10, CNOT4, COA1, COG5, COLGALT1, COMMD1, COPE, COPS5, CPEB3, CPEB4, CRADD, CREBBP, CRKL, CSMD1,
CSNK1A1, CTTN, DCTN5, DCUN1D1, DENND4A, DENND4C, DGKH, DIS3, DNAAF9, DNAJC2, DOCK9, DTL, DYNC1LI1, DYRK1A, EEFSEC, EHBP1, EIF3B, EIF3J, ELF2, ELP3, ELP4, ENO1, ENPP3, EPB41, EPC2,
ERO1B, EVI5, EXOC4, EXOSC10, EZR, FADS2, FAF1, FAM13B, FAM162A, FAM20B, FANCC, FARP2, FBXL20, FBXO28, FBXW7, FGFR1OP2, FLOT2, FLVCR1, FOXO3, FOXRED1, FRYL, FTH1, FYB1, G3BP2, GAB2,
GAK, GALK2, GALNT15, GATAD2A, GGNBP2, GOLPH3L, GPATCH8, GPBP1, GSK3B, H2AC6, H2AZ2, H2BC15, H4C8, HAT1, HBG2, HBZ, HDLBP, HERC1, HERC2, HERC4, HIBADH, HIP1, HIPK2, HM13, HOOK3,
HSDL2, IARS1, IGF2BP2, IL6ST, INPP4B, INPP5B, IQCB1, IQGAP2, ISG20L2, ITGB3BP, ITSN1, JMJD1C, KAT6A, KDM6A, KIAA1958, KIF13A, KIF1B, KIF4A, KIF5B, KLHDC10, KLHL23, KLHL8, KRT8, LARP1B, LATS1,
LCORL, LGR4, LIMK2, LIMS1, LIN52, LMNA, LMTK2, LNPK, LOC112694756, LRCH3, LRP6, LRRC23, LYPLA1, MAD1L1, MAML2, MAN1A1, MANBA, MAP4, MAP4K3, MAP7, MAPK1, MARCHF7, MARK2, MARK3, MBD5,
MBNL1, MCM3AP, MCM4, MCMBP, MCU, MED13, MED15, METAP2, MGA, MICAL2, MICU1, MMS22L, MON2, MPP2, MRPL13, MRPS18B, MRTFA, MRTFB, MYB, MYO19, MZT2A, N4BP2L2, NAALADL2, NAPG, NBAS,
NBEAL1, NCOA1, NDRG3, NDUFAF6, NFATC3, NKTR, NLRP1, NMU, NOL10, NSD1, NSD2, NSMAF, NSMCE2, NT5C2, NUDCD3, NUP160, NUP214, OGT, OSBPL8, OXNAD1, OXR1, PACS1, PAFAH1B1, PANK2, PARP4,
PBX1, PCSK6, PDCD6IP, PDPK1, PDS5B, PEX14, PHF12, PHIP, PHTF2, PIK3R1, PKM, PKN2, PKP4, PLAGL1, PLD3, PMEPA1, POLG2, POLR2A, POU2F1, PPARGC1B, PPM1D, PPP1R12B, PPP2R5A, PRAME, PRDM10,
PROS1, PRPSAP1, PRR11, PRUNE1, PSMA5, PTK2, PTPRJ, PUM1, QRICH1, RAB27A, RAB7A, RABEP2, RABGAP1, RACK1, RAD51B, RAD54L2, RAI14, RANBP10, RAPGEF2, RBM15, RBM6, RCSD1, RDH11, RELN, RESF1,
REV3L, RHCE, RHD, RIOK3, RIPK1, RLF, RNASE3, RNASEH1, RNF115, RNF138, RNF213, RNF216, RNF217, ROBO2, ROCK2, RORA, RPL14, RPL18, RPL19, RPL27, RPL28, RPL37, RPL4, RPLP1, RPRD2,
RPS11, RPS12, RPS18, RPS3, RPS6, RSRP1, RTF1, RTN4, SACS, SAMD4A, SARAF, SCMH1, SEC22B, SEC24D, SEC62, SEM1, SEPTIN11, SEPTIN6, SERP1, SERPINA2, SERTAD2, SETD2, SETD3, SETX, SFMBT2,
SFTPA2, SGCG, SH3BGRL, SHTN1, SIK3, SINHCAF, SLC25A13, SLC25A37, SLC2A13, SLC30A9, SLC31A1, SLC35F5, SLC37A3, SLC3A2, SLMAP, SMIM14, SND1, SNRNP70, SNX14, SNX25, SPAG9, SPNS1, SPOP, SQSTM1, SRP54,
SRPK1, SSBP2, ST8SIA6, STAG2, STK38, STRN, STT3B, STX18, STXBP5, SUCLG2, SULF2, SURF4, SYNJ1, TAF3, TANGO2, TASOR2, TATDN3, TAX1BP1, TBCD, TBL1XR1, TCF20, TCF7L2, TEC, TET3, TEX15,
TIMP1, TM9SF2, TM9SF4, TMBIM6, TMEM135, TMEM165, TMEM184C, TMEM245, TMEM267, TMEM39B, TNFRSF10B, TNIK, TNKS, TOP3A, TPM3, TRAK1, TRIM37, TRIM38, TSC22D2, TULP4, TYW1B, UBAP2, UBE2D2, UBE2E2, UBE2E3,
UBE2H, UBE2K, UBE2L3, UBE2R2, UBE3D, UBR3, UBXN2A, UBXN8, UFD1, UPF2, USO1, USP37, USP42, USP47, USP53, USP6NL, USP8, UTP20, VKORC1L1, VMP1, VPS13B, VPS36, WDFY2, WIPF2, WNK1,
XIAP, XKR3, XPO1, XPR1, XRRA1, YBX1, YWHAE, ZBTB35, ZCCHC7, ZCCHC8, ZFYVE1, ZNF106, ZNF169, ZNF195, ZNF251, ZNF266, ZNF398, ZNF43, ZNF445, ZNF609, ZNF638, ZNF644, ZNF789

Down-regulated or lower (499):
ABCA7, ABCB8, ABCC4, ABCF2, ABL1, ACBD3, ACLY, ACSS2, ADAMTS14, ADCY7, ADGRB3, ADGRV1, AFF4, AFG3L2, AGAP1, AIG1, AKAP12, ALDH1A2, ANGPT1, ANKMY1, ANKRD11, ANKRD28, ANTXR2, ANXA11, AP2B1,
AP4E1, APBA2, APOE, APTX, ARB2A, ARGLU1, ARHGAP21, ARHGAP6, ARHGEF12, ARHGEF2, ARID1A, ARID3A, ARID4B, ARL15, ASH1L, ASPH, ASPM, ATF7IP2, ATG10, ATP5F1C, ATXN2, AXIN1, AZIN1, B4GALT5, BCL2L1,
BIRC6, BLVRB, BLZF1, BMPR2, BRCA1, BRIP1, BST2, BTBD7, CAPZA2, CARD11, CAVIN1, CCAR1, CCDC12, CCDC47, CCDC6, CCDC88C, CCM2, CCNI, CCNL2, CCSER2, CCT4, CD53, CEBPZ, CENPC, CENPE,
CEP128, CEP170, CERS6, CFAP161, CFAP20DC, CFAP299, CHCHD3, CHD4, CLASP1, CLIC1, CLTCL1, CMIP, CMTM4, CNTNAP2, COMT, CPED1, CR1L, CTBP2, CYTH3, DAD1, DCAF6, DCHS2, DDX39B, DENND1A, DENND1B,
DGCR2, DHX34, DIAPH1, DIP2B, DIS3L2, DKC1, DLG5, DNAJC11, DNASE2, DNMT3B, DNPEP, DOCK8, DOP1A, DPAGT1, DRC8, DSG2, DSTYK, DYNC1H1, ECPAS, ECSIT, EEF1D, EFTUD2, EHBP1L1, EIF3E, EIF4B,
EIF4G1, EIF4G3, ELOVL6, ELOVL7, ELP6, ENOX2, EPHB6, EPRS1, EPS15, ERI3, ESF1, ETV6, EVL, F2RL3, FAM168B, FAM178B, FAM193A, FAM216A, FANCA, FARS2, FASTKD4, FDPS, FGD6, FGF13, FHIT,
FLT1, FNBP4, GABPB1, GABRG3, GALNT5, GAPVD1, GART, GATAD2B, GBE1, GFPT1, GGT7, GIGYF2, GLG1, GLRX3, GMPR, GNAQ, GNB1, GNPDA1, GOLGB1, GOLM2, GOLPH3, GON4L, GORASP2, GPC5, GPHN,
GRK3, GSE1, GTF2E2, HACD3, HCFC1, HDGF, HECTD1, HIVEP3, HMBOX1, HMBS, HMGCR, HNRNPC, HNRNPU, HOMER1, HP1BP3, HPCAL1, HSP90AA1, HSP90B1, HSPA5, HSPG2, IGBP1, IMMP2L, IMMT, INSIG1, INTS7,
IQGAP1, ITGA5, JARID2, JPT1, KAZN, KCNH2, KDM5A, KHDRBS1, KIAA0319L, KIAA1328, KIF14, KIF21A, KIF2A, KIFC3, KMT2D, KMT5A, KMT5B, KNL1, KPNA6, KTN1, LARS1, LARS2, LETMD1, LIMA1, LMBR1,
LONRF2, LPIN1, LPIN2, LRBA, LRP8, LRRC8B, LUZP1, LYRM4, LYRM7, MACF1, MAN1A2, MAP3K4, MAP4K4, MAPK8, MAVS, MCAM, MCM8, MEF2C, MEIS2, METTL15, METTL16, MIB1, MIDN, MINDY2, MKI67,
MKLN1, MND1, MOB3B, MPHOSPH9, MPRIP, MPZL1, MRPL1, MRPL20, MRPS25, MTF2, MTHFR, MUSK, MVD, MYO1D, MYO9B, NACC1, NBR1, NCAPD3, NCKAP1, NCLN, NDUFV1, NEK7, NFIA, NIPBL, NOL4L,
NOP58, NR3C1, NUDC, NUP107, NUP155, NUP210, NUP98, P4HA1, PARD3B, PARK7, PARN, PARVB, PBRM1, PCDH9, PCDHB16, PCM1, PDE4D, PDIA6, PDSS2, PHF20, PHKB, PHLPP1, PHYKPL, PICALM, PIF1,
PIK3C2A, PIK3CG, PIKFYVE, PITPNM2, PLCD1, PLCL1, PLEC, PLEKHA5, PNPT1, POLDIP3, POLK, POM121C, PPIG, PPM1E, PPME1, PPP1R12A, PPP2R5E, PPP6R2, PPP6R3, PRELID2, PRKAR1B, PRKCB, PRKCQ, PRKDC, PRRC2C,
PSMA7, PSMB1, PSMD2, PTGER3, PTGFRN, PTK2B, PTOV1, PTP4A2, PTPN12, PTPRC, PUM3, R3HDM1, RABGAP1L, RANBP9, RAP1B, RBBP5, RBM17, RBM33, RCL1, RCOR1, REPS1, REST, RFC2, RHOH, RICTOR,
RIPOR3, RNASE1, RNF149, RNF169, RNF24, RNGTT, RPL22, RPL23A, RPLP0, RPS17, RPS2, RPS5, RPS6KA3, RPS7, RSL24D1, RUNX1, RUVBL2, SACK1H, SAMD4B, SASH1, SBF2, SCAND3, SCN9A, SEC11A, SEL1L3,
SELENOI, SEMA3A, SEMA4B, SENP7, SET, SETDB1, SFPQ, SH2B3, SIK2, SIPA1L3, SKA2, SLAIN2, SLC20A2, SLC23A1, SLC25A1, SLC25A12, SLC25A42, SLC2A3, SLC38A1, SLC4A2, SLC6A6, SLC7A11, SMAD6, SMC1A, SMCHD1,
SMYD3, SORT1, SOS1, SPATS2L, SPIDR, SPIRE1, SQLE, SREBF2, SRFBP1, SRRM2, SSBP3, SSH2, SSX2IP, ST3GAL3, ST6GAL1, STAT5A, STAT5B, STIP1, STON2, SUSD6, TAB2, TAC4, TAF4B, TANGO6, TBC1D22A,
TBCE, TENM1, TENT2, TET1, TEX10, TFCP2, TFRC, TIAM2, TIMELESS, TIMM44, TMBIM1, TMC6, TMEM108, TMEM209, TMEM41B, TMEM69, TNPO2, TNPO3, TOM1L1, TOMM6, TOP2A, TOPBP1, TPM4, TPR, TPST2,
TRAF3, TRAP1, TRAPPC11, TRAPPC8, TRAPPC9, TRIM24, TRIM27, TSLIG1, TTC7B, TTI1, TUBB, TXNDC11, TXNRD1, UBAC2, UBE2E1, UBE2J2, UBR2, UBR4, USP32, USP7, VAPA, VASP, VCL, VPS13A, VTA1,
VWA8, WARS1, WNT5B, WWC2, WWOX, XRCC4, XRCC5, YARS2, YDJC, YES1, YTHDC2, YWHAB, YY1, ZC3H12C, ZDHHC3, ZFPM2, ZMYND8, ZNF148, ZNF518A, ZNF74, ZNF804A, ZNF83, ZSCAN5A, ZYG11A

Gene set: K562 ALISERTIB 10NM 24H
